Organism: Homo sapiens
Source: Enrichr library RNAseq Automatic GEO Signatures Human
Set type: genes differentially expressed between conditions of a GEO RNA-seq study

Up-regulated or higher (250):
AC241377.1, ADGRA3, ADGRL3, ADIPOR2, AEBP1, AIF1L, AK4, ALDH5A1, ALDH7A1, ANTXR2, AQR, AR, ARF3, ARFIP1, ARL4A, ARL5B, ARPC5, ARRB2, ARSD, ASAP2, ASB13, B3GAT2, B3GNT5, B3GNT9, BMPER,
BTBD7, BTG1, C1orf21, C3orf70, C4orf46, CAP1, CARHSP1, CBX2, CCDC14, CCDC149, CCDC169-SOHLH2, CCND1, CCSAP, CD151, CD164, CD83, CDC42SE2, CDC50A, CDK3, CELSR2, CELSR3, CEMIP2, CHDH, CHM, CHST14,
CHST9, CHSY1, CLMP, CNOT9, COL4A2, CORO1C, CORO2B, COX7A2L, CRAT, CRISPLD1, CTDSPL, CUL5, CUX1, DDX11L9, DENND6A, DESI2, DIRAS1, DPY19L2P1, DUSP5, DUT, E2F8, EAF1, EEPD1, EGR1, ELOVL2,
EMC10, ENC1, ENDOD1, EPB41L5, EPG5, EPHA3, EPHA7, ERLIN1, FDX1, FEN1, FIBIN, FZD8, GABRB3, GAS1, GNPNAT1, GNRHR2P1, GOLM2, GPC6, GPR137B, GPR176, GRIK3, GRK3, GSK3B, GSX1, GUCD1,
GULP1, HECA, HIVEP2, HMG20A, HMGB2, HSPA12A, HYOU1, IDH1, IGSF3, IGSF9B, ITGA6, ITPK1, KCND3, KCNH2, KCTD12, KIAA1191, KLF13, KLHDC10, KLHL8, KPNA3, LAMB1, LAPTM4A, LDAH, LONRF1, LPGAT1,
LRRC8B, LRRC8D, MAGI1, MAK16, MAML1, MANSC1, MAP2, MAPK1, MCCC2, MCMBP, MDGA1, MESD, METAP2, MLLT6, MLXIP, MMP2, MRGBP, MTARC1, MTMR1, MTURN, MYADM, NAT10, NCAM1, NCBP2, NEO1,
NEURL1B, NFIB, NID1, NPAS3, NR1H3, NR2F1, NRAS, NUP210, NXT1, OCRL, OPN3, PCGF5, PCMT1, PDGFC, PEDS1, PERP, PLAT, PLEKHB2, PLXNA2, PPFIBP1, PPP1R9A, PRC1, PRDM11, PRNP, PROSER1,
PRR36, PTPN21, PTPRJ, PXDN, PYGL, R3HDM2, RAB23, RAP1GAP, RBMS2, RBPJ, RFTN1, RNF130, ROBO2, RP11-241F15.7, RP11-466H18.1, RPS6KA1, SCD5, SDE2, SEPTIN3, SIK3, SIRPA, SLAIN1, SLC2A10, SLC2A13, SLC35F1,
SLC35F2, SLC49A4, SLC7A6, SMAD9, SOX4, SOX6, SPA17, SPARCL1, SSR2, STARD7, STX6, SUCO, SUMO2, SURF4, TBC1D5, TCAF1, TCF7L1, TFDP2, TIMP2, TMED10, TMED7, TMEM117, TMEM254, TMEM47, TNC,
TNRC6C, TRMT9B, TUB, TWSG1, UBE2B, UBQLN4, UGP2, USP54, UXS1, VPS37B, VSTM4, WAC, WASL, WDR82, WIZ, YWHAE, ZBTB4, ZCCHC24, ZDHHC20, ZEB2, ZHX2, ZMYND11, ZNF395, ZNF618, ZSWIM4

Down-regulated or lower (250):
ABCA5 ABHD17C ACOT7 ACTA2 ACTN1 ACTR10 ADAM12 ADAM19 ADAM9 ADAMTS15 ADGRG3 AHRR AMFR AMOTL1 ANK1 ANKRD52 APP ARHGEF7 ARPC1A ATP5MC3 ATP6V1E1 BBC3 BCAT2 BFSP1 BX004987.1
C1orf226 C5orf22 C8orf33 C9orf72 CACNA1G CACNG8 CALM1 CAMK2A CBX5 CCDC47 CCDC80 CCND2 CCNG1 CDC25B CDC42SE1 CENPBD2P CERS2 CH507-42P11.8 CHRDL1 CHST11 CHST8 CKAP4 COL4A1 COX7A2 CPT1A
CREBL2 CRYZ CYFIP2 CYRIA DAG1 DOCK10 DYNLT3 E2F7 EFCAB14 EMC1 ENKUR ENOX1 EPHA2 ERGIC2 EXOC2 EXT2 F2RL2 FAF2 FAM168A FBN1 FBXO33 FNIP2 FRMD6 FST FTH1
G3BP2 GAPDH GATA2 GATM GCH1 GDI1 GGH GLRA2 GMFB GNE GNG11 GPR180 GSTO1 GSTT1 HINT1 HLA-A HLA-C HMGA2 HMOX1 HPS5 HSPA4L IDE IFI30 IL1R1 ITGA11
ITPR1 JPH1 KCNJ16 KCNJ2 KLHL15 LHFPL6 LIF LIN7A LIPA LMO4 LYPLA2 MAGED1 MAGED4 MAP1B MAP2K1 MAP4K4 MCF2L MED12L MOB3B MOCS2 MSANTD4 MYOF NACC2 NBEA NDRG4
NEB NECTIN4 NEDD9 NFS1 NIBAN1 NIPA1 NLRC5 NOS1AP NOS2 NOTCH2 NPNT NQO1 NR1D1 NUP50 OAT OXCT1 PANK1 PDE3B PDGFRB PDIA4 PDZD2 PEG3 PGAM1 PHTF2 PIP4K2A
PLAU PLCB1 PLK2 PLPBP PNMA2 POLR3G PPARGC1A PPP2CA PPP3CB PPP4C PPT2 PRAG1 PRDX3 PRKAG2 PRKAR2A PRKD3 PSD PTGFRN PTPN1 PTPRG QDPR RAB8B RABL3 RAD23A RAPGEF5
RBBP4 REEP3 ROCK1 RP11-1281K21.1 RP11-578F21.6 RP2 RPA1 RPH3A RPL23AP82 RPS15A RPS29 RRAGD S100A11 S100A16 SCN4B SDHB SEL1L3 SEMA3A SEPTIN11 SEPTIN14 SEPTIN8 SERPINE1 SERPINI1 SESN1 SESN3
SLC20A1 SLC25A5 SLC25A53 SLC26A9 SLC4A8 SNX18P12 SNX18P3 SPARC SPRED3 SPRY1 SPRYD3 SPTY2D1 SRPRA SSH1 SSR3 ST8SIA5 STC1 STMN4 SYNM TACC1 TAF11 TAF13 TAP1 TENM2 TFPI2
TFRC TGFA TGFBR2 TIMP4 TMEM33 TMTC1 TNFRSF10B TNFRSF21 TNKS2 TRIM16L TSPAN5 TTC3P1 TUBA1A TUSC2 UBE2V1 UTRN VTI1B WBP2 YTHDF2 ZACN ZDHHC6 ZHX1 ZMAT3 ZNFX1 ZWILCH

Gene list: Src Erk-Stabilized Ythdf2 Cholesterol GSE142825 1
Study: GSE142825
